Gene list: BRD-K69932463_AZD-8055_BT20_3_h_0.04_um
Species: Homo sapiens
Database: Harmonizome dataset LINCS L1000 CMAP Signatures of Differentially Expressed Genes for Small Molecules
Set type: small molecule perturbation
Association: gene-small molecule associations by differential expression of gene following small molecule perturbation
Measurement: gene expression by L1000 assay

Increased expression (37):
1060P11.3, ACSL1, ADRB2, AKR1C2, AKR1C3, CEACAM1, CHGB, CRYBG1, CX3CR1, CXADR, DHX40, DMTF1, EGR3, ENPP2, KCNN4, KLK5, KRT14, LGALS1, NEFH, PAPSS2, PCSK1, PDCD4, PDLIM5, PPL, RARRES1,
S100A8, SCGB1D2, SCGB2A2, SFRP1, SNAP25, SPINK2, STMN2, TBC1D9, TNFSF10, VAV3, VSNL1, ZBTB38

Decreased expression (29):
- ACTN1 (actinin alpha 1)
- CYP4B1 (cytochrome P450 family 4 subfamily B member 1)
- EIF5 (eukaryotic translation initiation factor 5)
- FABP5 (fatty acid binding protein 5)
- FGFR2 (fibroblast growth factor receptor 2)
- GATA2 (GATA binding protein 2)
- HSPA1A (heat shock protein family A (Hsp70) member 1A)
- ID1 (inhibitor of DNA binding 1)
- IGHD (immunoglobulin heavy constant delta)
- IGHM (immunoglobulin heavy constant mu)
- IGKV1-5 (immunoglobulin kappa variable 1-5)
- IGLJ3 (immunoglobulin lambda joining 3)
- IGLV2-23 (immunoglobulin lambda variable 2-23)
- IGLV3-19 (immunoglobulin lambda variable 3-19)
- ITGAE (integrin subunit alpha E)
- ITM2C (integral membrane protein 2C)
- LIMCH1 (LIM and calponin homology domains 1)
- LYZ (lysozyme)
- MAGEA12 (MAGE family member A12)
- MAGEA3 (MAGE family member A3)
- MAGEA6 (MAGE family member A6)
- PLEKHB1 (pleckstrin homology domain containing B1)
- PPIF (peptidylprolyl isomerase F)
- PTPRO (protein tyrosine phosphatase receptor type O)
- RBP1 (retinol binding protein 1)
- S100P (S100 calcium binding protein P)
- SDF2L1 (stromal cell derived factor 2 like 1)
- SPP1 (secreted phosphoprotein 1)
- TGFA (transforming growth factor alpha)
